646 0226 7557
Homo sapiens, Enrichr library LINCS L1000 Chem Pert Consensus Sigs

Set type: genes differentially expressed after treatment with a drug or compound
Resource: https://maayanlab.cloud/sigcom-lincs/#/Download

Up-regulated or higher (247):
ABCB4, ABHD2, ABLIM1, ACOX2, ADAM28, ADCY2, ADH1B, AHNAK2, AKAP12, ALDH1A1, ANGPT1, ANP32B, ANPEP, ANXA1, AOX1, APOC1, APOE, AQP3, ARPC1B, ASRGL1, ATP1A2, ATP8A1, ATP9A, BHLHE41, BMP6,
BOP1, BRINP3, C2CD2, CALD1, CALML5, CAST, CAVIN1, CBFB, CCDC92, CD14, CD302, CD36, CD52, CDC42EP4, CDH11, CDH5, CDO1, CHGB, CHL1, CIAO3, CLDN10, CLDN3, CNDP2, CNR1, COG7,
COL4A3, CP, CRK, CSTA, CTSZ, CXADR, CXCL12, CXCL14, DDX39A, DEPTOR, DHTKD1, DPYSL2, DUSP2, EDNRB, EIF1AY, EIF3A, ENG, ESRP1, ETNPPL, EYA2, FADS2, FKBP5, FMO2, FMO3, FRMD4B,
FXR1, FZD10, GABRP, GALNT3, GASK1B, GATAD2A, GATM, GCA, GLUL, GMPR, GNA14, GNAI1, GNAS, GOLGA8H, GSTA4, HCLS1, HEY2, HMGCS1, HNMT, HNRNPM, HSP90AA1, HSPA5, IARS2, ID4, IFI16,
IFRD2, IGFBP6, IL1R1, ITGA8, ITSN1, JUND, KANK1, KDM3A, KDM5D, KHDRBS3, KLF6, KLF9, KRT7, KYNU, LAP3, LCN2, LPAR6, LTBP2, LTF, LXN, LYZ, LZTFL1, MAB21L1, MAF, MAGI2,
MAL, MAP2K6, MAP3K5, MAP7, MARCKSL1, MBD2, MCF2L, MCOLN1, MERTK, MLLT3, MNS1, MPPED2, MSN, MUC16, MXI1, MYH11, MYO5C, NACC2, NDRG2, NDRG4, NEBL, NEK2, NELL2, NFIB, NFKB2,
NLGN4X, NME1, NME5, NPR3, NPTX2, NR1H2, NR2F1, NR2F2, NRCAM, OLFM1, PABPC4, PAPSS2, PCBP1, PCDH9, PCSK5, PCYOX1, PDIA3, PDZRN3, PELI1, PERP, PEX11A, PIPOX, PIR, PLCB3, PLSCR4,
PLXND1, PNN, PODXL, PON2, PON3, PPBP, PPP1R14B, PRKACB, PSIP1, PSMB7, PTGDS, PUF60, RAB3B, RARRES1, RASIP1, RBP4, RGS5, RPIA, RPS4Y1, RRAGD, RTN1, S100P, SALL1, SASH1, SCGB1D2,
SCGB2A1, SELENOP, SELL, SERPINB5, SGK1, SH3GL2, SKAP2, SLC1A1, SLC27A2, SLC39A8, SLC47A1, SLC4A4, SLCO1B3, SORBS1, SORBS2, SORL1, SOX13, SPA17, SPON1, SSBP2, STMN2, STON1, SUV39H1, SYBU, TAF9B,
TBXA2R, TGM2, TIMP4, TKT, TLR4, TMEM204, TMEM47, TPPP3, TRAF5, TRIB2, TRIM29, TXN, UGT2B28, UPF2, VANGL1, WBP11, YIPF3, YWHAB, ZDHHC6, ZFAND5, ZNF586, ZNF706

Down-regulated or lower (239):
ABCC4, ADO, ALOX5AP, AMDHD2, AMOTL2, AMPD3, ANXA3, APBB2, APOBEC3G, AREG, ARHGAP29, ASNS, ATP6V1D, BCAM, BEX3, BIK, BIRC3, BMP2, BSG, CA12, CA2, CASP10, CAV1, CCL20, CCL5,
CCL8, CCR7, CD44, CFB, CHI3L2, CHPT1, CITED2, CKB, CKM, CLCA1, CLCN3, CLDN1, COCH, COL2A1, COL4A5, COL6A2, COL9A2, COMMD3, CPB1, CREB1, CRISPLD2, CST7, CTSE, CTSG, CXCL10,
CXCL11, DEFA4, DHRS2, DKK3, DLD, DMBT1, DNAJA3, DRAM1, DSTN, DYNLT1, EEF1AKMT3, ELF4, ENTPD1, ERLIN1, FCMR, FEZ1, FGFR3, FGG, FKBP1B, FSTL1, FXYD2, GALNT7, GATA3, GCH1, GEM,
GHITM, GLS, GNLY, GPX2, GSTM3, GSTP1, GZMA, GZMB, GZMH, HAL, HBEGF, HBZ, HELLS, HIC2, HPGD, HSD17B2, HSPA13, ID1, IDH1, IFNAR2, IGF2BP3, IGFBP2, IL32, IL7R, IRF7,
ITGAE, JCHAIN, KLRB1, KRT18, LAMC1, LCP1, LIMA1, LOXL2, LRRC17, MAGEA3, MED13L, MEX3D, MGAT2, MICB, MMP3, MOXD1, MRPS16, MS4A3, MT1E, MT1F, MT1G, MT1HL1, MTCL1, MX2, MXRA7,
MYB, MYH10, MYL1, MYO6, MYOF, MZB1, NBL1, NDUFB5, NETO2, NKG7, NMU, NOVA1, NR3C1, NRBF2, NSFL1C, NUDT11, NXN, P3H2, P4HB, PANK2, PCLAF, PCLO, PCNA, PCSK6, PDGFC,
PFKL, PHACTR2, PHLDA1, PIGK, PLAGL2, PLBD1, PLCD1, PLCG2, PLD3, PLK2, POMZP3, POU2AF1, PPDPF, PPP1R3C, PPP2R3A, PPP3CB, PRAME, PRKAR2B, PRSS21, PTGER3, PTP4A3, PTPN22, RAB29, RASGRP1, RBBP8,
RBM7, RCAN1, RDH11, RELB, RNASE3, RNF115, RNF128, RPS5, RRAS2, RUBCNL, SCG5, SDC4, SEC23B, SEC24A, SEC24C, SELENOW, SEMA3C, SERPINB2, SERPINB7, SESN1, SFTPB, SIRT3, SLC25A11, SLC38A1, SLC39A14,
SLC6A8, SLN, SMYD3, SNX3, SNX5, SOCS1, SOD2, SPINK1, SSR4, STC2, STK39, SUCO, SULT1C2, SYNGR3, TARP, TAX1BP3, TBC1D9, TCEAL1, TCF4, TCL1A, TCL1B, TESC, TFF3, TKTL1, TMEM168,
TNFAIP6, TNFSF4, TNNT1, TRPM4, TSPAN13, TSPAN5, TUBB6, TUFT1, TYMS, UQCR11, WIF1, XCL1, YIPF6, ZNF410
